Gene set: BA-50-HH67_0.1uM
Species: Homo sapiens
Database: Harmonizome dataset NIBR DRUG-seq U2OS MoA Box Gene Expression Profiles
Description: Dose=0.1uM, Tomatidine (Novartis, 65576)
Link: https://pubchem.ncbi.nlm.nih.gov/compound/65576
Set type: drug perturbation
Association: gene-drug perturbation associations by differential expression of gene following drug perturbation
Measurement: gene expression by RNA-seq

Increased expression (1):
ARF1

Decreased expression (1):
NME1-NME2
